Gene list: GSK-2816126
Species: Homo sapiens
Database: Harmonizome dataset LINCS L1000 CMAP Chemical Perturbation Consensus Signatures
Set type: small molecule perturbation
Association: gene-small molecule associations by differential expression of gene following small molecule perturbation
Measurement: gene expression by L1000 assay

Increased expression (13):
- NR1H4 (nuclear receptor subfamily 1 group H member 4)
- EIF2S1 (eukaryotic translation initiation factor 2 subunit alpha)
- UBE2C (ubiquitin conjugating enzyme E2 C)
- TTC33 (tetratricopeptide repeat domain 33)
- CKS2 (CDC28 protein kinase regulatory subunit 2)
- MGAT2 (alpha-1,6-mannosyl-glycoprotein 2-beta-N-acetylglucosaminyltransferase)
- TBP (TATA-box binding protein)
- GRB7 (growth factor receptor bound protein 7)
- NUSAP1 (nucleolar and spindle associated protein 1)
- ZNF395 (zinc finger protein 395)
- HOXD1 (homeobox D1)
- GPR19 (G protein-coupled receptor 19)
- ADRA1D (adrenoceptor alpha 1D)

Decreased expression (20):
HEXA SKIC8 GRAP2 MSH3 CMTR1 NDUFA10 WNT4 MATN4 XRCC1 TOM1 GOLGA2 PARP3 EDF1 NFATC3 TARBP1 LRBA GP1BB CPEB1 ZNF556 DAPK3
